Organism: Homo sapiens
Source: Harmonizome dataset CMAP Signatures of Differentially Expressed Genes for Small Molecules
Set type: small molecule perturbation
Association: gene-small molecule associations by differential expression of gene following small molecule perturbation
Measurement: gene expression by microarray

Increased expression (97):
PTPN2, MYL5, SP100, APPBP2, POU4F1, PLSCR3, DNAAF11, TP53I3, SLC6A13, PQBP1, AFDN-DT, GPR107, FGFBP1, GABBR2, NRG1, CDH11, ANKRD40, TMOD1, SSPN, RAMP1, CD40LG, LRRC1, KLF3, PTPN11, TRIM3,
TRAF4, MOB3B, HOMER2, STOML1, TMLHE, ATF7, TRPC3, ZFYVE9, MVD, LEFTY1, HLCS, CCSER2, PLA2G6, NUDT7, CDK5R1, BCAS1, DSG3, TXNRD2, DCAF4, CD6, ZNF235, NAB2, SNTA1, EEF2KMT, MYLK,
OXCT2, STS, LIG3, S100A11, ICOSLG, MBNL2, ABCG1, FGF22, CTDSPL, SNW1, RAB11FIP3, CASP10, MAPK11, XYLB, RASGRP2, LIME1, RNF39, SYT5, CYP27A1, CFAP410, LOXL3, GNA11, AREG, SLC12A8, KIF25,
EFNA4, ZNF639, NUP88, CFAP45, RHBDF1, DHX34, FOXA1, UPK3B, CDC14A, PDGFB, FLOT1, INE1, AEN, CUL7, RPL10, KLHL36, NAG18, SSH3, CDHR2, HCN4, MAPK8IP3, PTGIR

Decreased expression (98):
- A1CF (APOBEC1 complementation factor)
- ABHD17B (abhydrolase domain containing 17B, depalmitoylase)
- ACADSB (acyl-CoA dehydrogenase short/branched chain)
- ADA2 (adenosine deaminase 2)
- ADAM15 (ADAM metallopeptidase domain 15)
- AIPL1 (AIP like 1 HSP90 co-chaperone)
- APBB1IP (amyloid beta precursor protein binding family B member 1 interacting protein)
- ASPN (asporin)
- ATAD5 (ATPase family AAA domain containing 5)
- C21orf91 (chromosome 21 open reading frame 91)
- CAPN5 (calpain 5)
- CCNT1 (cyclin T1)
- CD300C (CD300c molecule)
- CDKL3 (cyclin dependent kinase like 3)
- CDR2L (cerebellar degeneration related protein 2 like)
- CES3 (carboxylesterase 3)
- CHM (CHM Rab escort protein)
- CRISPLD2 (cysteine rich secretory protein LCCL domain containing 2)
- CYP17A1 (cytochrome P450 family 17 subfamily A member 1)
- DNM3 (dynamin 3)
- DNMT3B (DNA methyltransferase 3 beta)
- DOC2A (double C2 domain alpha)
- DOK5 (docking protein 5)
- DPEP2 (dipeptidase 2)
- FBP1 (fructose-bisphosphatase 1)
- FBXO31 (F-box protein 31)
- FGL2 (fibrinogen like 2)
- GATA6 (GATA binding protein 6)
- GJA1 (gap junction protein alpha 1)
- H3C2 (H3 clustered histone 2)
- HLA-DMA (major histocompatibility complex, class II, DM alpha)
- ICAM5 (intercellular adhesion molecule 5)
- IL12RB1 (interleukin 12 receptor subunit beta 1)
- INCENP (inner centromere protein)
- INO80D (INO80 complex subunit D)
- KCNMB1 (potassium calcium-activated channel subfamily M regulatory beta subunit 1)
- KCTD20 (potassium channel tetramerization domain containing 20)
- LMTK1 (lemur tail kinase 1)
- LTBP3 (latent transforming growth factor beta binding protein 3)
- LY6G6C (lymphocyte antigen 6 family member G6C)
- MC1R (melanocortin 1 receptor)
- MCPH1 (microcephalin 1)
- MDM4 (MDM4 regulator of p53)
- MST1 (macrophage stimulating 1)
- MTNAP1 (mitochondrial nucleoid associated protein 1)
- MUM1
- MYH15 (myosin heavy chain 15)
- NCALD (neurocalcin delta)
- NOD2 (nucleotide binding oligomerization domain containing 2)
- OCEL1 (occludin/ELL domain containing 1)
- OXTR (oxytocin receptor)
- P2RY6 (pyrimidinergic receptor P2Y6)
- PAFAH1B2 (platelet activating factor acetylhydrolase 1b catalytic subunit 2)
- PCBP4 (poly(rC) binding protein 4)
- PIGL (phosphatidylinositol glycan anchor biosynthesis class L)
- PIPOX (pipecolic acid and sarcosine oxidase)
- PIR (pirin)
- PLCB3 (phospholipase C beta 3)
- PLCD1 (phospholipase C delta 1)
- PLOD1 (procollagen-lysine,2-oxoglutarate 5-dioxygenase 1)
- PNOC (prepronociceptin)
- PTGES2 (prostaglandin E synthase 2)
- PWAR5 (Prader Willi/Angelman region RNA 5)
- RAB23 (RAB23, member RAS oncogene family)
- RAPGEFL1 (Rap guanine nucleotide exchange factor like 1)
- RIGI (RNA sensor RIG-I)
- RNASEL (ribonuclease L)
- RNF122 (ring finger protein 122)
- RPL13P5 (ribosomal protein L13 pseudogene 5)
- SALL2 (spalt like transcription factor 2)
- SCUBE3 (signal peptide, CUB domain and EGF like domain containing 3)
- SERPINE2 (serpin family E member 2)
- SLC25A23 (solute carrier family 25 member 23)
- SLC35F6 (solute carrier family 35 member F6)
- SLC7A2 (solute carrier family 7 member 2)
- SLC9A5 (solute carrier family 9 member A5)
- SMPD2 (sphingomyelin phosphodiesterase 2)
- SNAI1 (snail family transcriptional repressor 1)
- SOX12 (SRY-box transcription factor 12)
- SPATA2L (spermatogenesis associated 2 like)
- SSBP3 (single stranded DNA binding protein 3)
- SUPT5H (SPT5 homolog, DSIF elongation factor subunit)
- TAS2R10 (taste 2 receptor member 10)
- TBC1D19 (TBC1 domain family member 19)
- TCTN2 (tectonic family member 2)
- TEDC2 (tubulin epsilon and delta complex 2)
- THBS4 (thrombospondin 4)
- TMC7 (transmembrane channel like 7)
- TNFSF4 (TNF superfamily member 4)
- TRANK1 (tetratricopeptide repeat and ankyrin repeat containing 1)
- TRIM25 (tripartite motif containing 25)
- TUBA4B (tubulin alpha 4b)
- USB1 (U6 snRNA biogenesis phosphodiesterase 1)
- USP5 (ubiquitin specific peptidase 5)
- YPEL1 (yippee like 1)
- ZBTB39 (zinc finger and BTB domain containing 39)
- ZFYVE16 (zinc finger FYVE-type containing 16)
- ZNF219 (zinc finger protein 219)

Set: benperidol-2475
